Organism: Homo sapiens
Source: Harmonizome dataset Tahoe Therapeutics Tahoe 100M Perturbation Atlas
Set type: drug perturbation
Association: gene-drug perturbation associations by differential expression of gene following drug perturbation
Measurement: gene expression by RNA-seq

Increased expression (100):
PTMA, VEGFA, CEMIP, ONECUT3, TPT1, FAM13A, TNFRSF10B, MDM2, ANKRD11, TNS4, EPCAM, PRRC2C, RBM39, MYH9, PPP2R2A, EEF1A1, H1-0, RNF43, EREG, KRT8, SREBF2, ACTN4, NDRG1, FLNB, KRT18,
HNRNPH1, KDM3A, ANXA2, SYNCRIP, OGA, PRSS3, ITGB1, PLAUR, DSCAM, SHB, LAMB3, CTBP2, ETS2, AFDN, RNF145, PNISR, NCOR1, ANXA11, TMSB10, EPHA2, EEF2, SRRM2, CDH17, RHPN2, CTNND1,
LUC7L3, EIF4B, MINK1, HSD17B12, MATR3, SLC20A1, TAF1D, AREG, ABHD17C, ARHGEF10L, EIF3A, PRAG1, CALM2, UBE2D3, LAMC2, HNRNPU, IER3, GAK, LOC102724023, NKD1, EWSR1, NAMPT, HNRNPAB, MYL12B, B4GALT5,
KCNK1, RAD21, RPL34, SLC7A11, CTNNB1, NECTIN2, ZNF292, PPP6R3, TANC1, NUCKS1, PLEC, KLF6, MACF1, PUM1, ZFAND3, THOC2, VDR, FOXJ3, SPRED2, EIF4H, GPHN, DDX5, SERPINB1, RPS3, SCD

Decreased expression (100):
HSP90B1, GAPDH, PHLDA1, SLC12A2, PTPRK, PDIA3, ZSWIM6, HSP90AA1, POTEF, MUC6, EXT1, MYO1E, MUC5AC, MUC17, HSP90AB1, MBNL1, GMDS, ALCAM, LOC112694756, EGFR, RNF217, P4HB, ATP1B1, HSPD1, GREB1L,
PSD3, PDE4D, CCSER1, MARCHF3, HSPA5, SLC38A2, NPSR1, TPM4, ASPH, RPS6, NAB1, PTEN, CANX, PPP3CA, GLS2, SLC5A3, PARD3B, PITPNC1, ZBTB20, MRPS6, MAML3, SLC35F3, PKM, LMO7, NALF1,
PABPC1, MT2A, PTPRB, BCAT1, HMGA1, LGALS3, CLOCK, PATJ, GRIN2B, SLCO1B3-SLCO1B7, MBNL2, SVIL, ATP2B1, FTH1, AGR2, RTN3, RPS25, KTN1, FBXO11, LGR4, RPS8, GBE1, AFF1, LDHA, UNC13B,
RPL21, RPS12, INTS6, PRG2, PALLD, ARHGAP6, DSTN, RPS23, GOLGB1, TRAM1, YBX1, ARIH1, CATSPERB, CRIM1, AKAP13, MBD5, RAPGEF2, SPDYA, EHBP1, MT1E, HERC4, NFAT5, SPTAN1, FOSB, TTC3

Set: Cilostazol_LS 180
Cilostazol perturbation in LS 180 cell line (Tahoe Therapeutics)
